Organism: Homo sapiens
Source: Enrichr library LINCS L1000 Chem Pert
Set type: genes differentially expressed after treatment with a drug or compound
Resource: https://clue.io/

Up-regulated or higher (35):
BIRC3, CALML5, CD47, CDKN1B, CHAC1, CLU, CXCL14, DDIT4, ECI2, F2RL1, FBN2, FOLR1, HCAR3, HERPUD1, HOXB6, LAPTM4B, LYPLA1, MECOM, NEDD9, NMU, PERP, RASGRP1, RFX5, RNASE1, S100P,
SCYL3, SKAP2, SLAMF7, SMPDL3A, SNX10, SOD2, TNFSF10, TSC22D3, TXNIP, ZNF277

Down-regulated or lower (35):
STEAP1, SIRT3, CTPS1, EIF5A, JADE2, COL1A2, CES1, PEG3, FBP1, CX3CR1, SLC2A3, PODXL, LGALS3BP, IER3, FN1, STC1, MLPH, P3H2, TNC, TNS1, SNHG14, IGL, CCND1, MICAL2, DENND2D,
SERPINA1, MALL, MAT2A, PTHLH, SFTPB, TF, RPS11, MGP, H2AX, HSPH1

Set: LJP006 SKBR3 3H-gefitinib-10
